Organism: Homo sapiens
Source: Harmonizome dataset Tahoe Therapeutics Tahoe 100M Perturbation Atlas
Set type: drug perturbation
Association: gene-drug perturbation associations by differential expression of gene following drug perturbation
Measurement: gene expression by RNA-seq

Increased expression (100):
- NALF1 (NALCN channel auxiliary factor 1)
- TRIO (trio Rho guanine nucleotide exchange factor)
- MT2A (metallothionein 2A)
- GAPDH (glyceraldehyde-3-phosphate dehydrogenase)
- ATP13A3 (ATPase 13A3)
- FN1 (fibronectin 1)
- FTL (ferritin light chain)
- EXT1 (exostosin glycosyltransferase 1)
- FTH1 (ferritin heavy chain 1)
- TMSB10 (thymosin beta 10)
- B4GALT5 (beta-1,4-galactosyltransferase 5)
- SLC12A8 (solute carrier family 12 member 8)
- PTK2 (protein tyrosine kinase 2)
- RPL35A (ribosomal protein L35a)
- RPLP1 (ribosomal protein lateral stalk subunit P1)
- NFAT5 (nuclear factor of activated T cells 5)
- MT1X (metallothionein 1X)
- THOC2 (THO complex subunit 2)
- ANKRD10 (ankyrin repeat domain 10)
- PHACTR1 (phosphatase and actin regulator 1)
- HLA-A (major histocompatibility complex, class I, A)
- CALR (calreticulin)
- FLNB (filamin B)
- IMMP2L (inner mitochondrial membrane peptidase subunit 2)
- ZC3HAV1 (zinc finger CCCH-type containing, antiviral 1)
- DIAPH3 (diaphanous related formin 3)
- TMEM178B (transmembrane protein 178B)
- PTPRG (protein tyrosine phosphatase receptor type G)
- SLC25A36 (solute carrier family 25 member 36)
- ZXDC (ZXD family zinc finger C)
- ABI3BP (ABI family member 3 binding protein)
- CDC27 (cell division cycle 27)
- F3 (coagulation factor III, tissue factor)
- FAR1 (fatty acyl-CoA reductase 1)
- KLF7 (KLF transcription factor 7)
- PRELID2 (PRELI domain containing 2)
- DEK (DEK proto-oncogene)
- NAP1L4 (nucleosome assembly protein 1 like 4)
- PGK1 (phosphoglycerate kinase 1)
- KRT8 (keratin 8)
- DPYD (dihydropyrimidine dehydrogenase)
- RPS16 (ribosomal protein S16)
- OGA (O-GlcNAcase)
- RPL8 (ribosomal protein L8)
- RPS23 (ribosomal protein S23)
- SLC30A7 (solute carrier family 30 member 7)
- RPL32 (ribosomal protein L32)
- AKT3 (AKT serine/threonine kinase 3)
- COL5A1 (collagen type V alpha 1 chain)
- GLIS3 (GLIS family zinc finger 3)
- ACTN4 (actinin alpha 4)
- MAP4 (microtubule associated protein 4)
- ABCA1 (ATP binding cassette subfamily A member 1)
- HLA-B (major histocompatibility complex, class I, B)
- YWHAB (tyrosine 3-monooxygenase/tryptophan 5-monooxygenase activation protein beta)
- DLG1 (discs large MAGUK scaffold protein 1)
- PLCB4 (phospholipase C beta 4)
- FOXP1 (forkhead box P1)
- UBE2E2 (ubiquitin conjugating enzyme E2 E2)
- RPS24 (ribosomal protein S24)
- RPLP2 (ribosomal protein lateral stalk subunit P2)
- IFITM3 (interferon induced transmembrane protein 3)
- ZBTB20 (zinc finger and BTB domain containing 20)
- VEGFC (vascular endothelial growth factor C)
- RPL37 (ribosomal protein L37)
- PPP3CA (protein phosphatase 3 catalytic subunit alpha)
- PPME1 (protein phosphatase methylesterase 1)
- SMURF2 (SMAD specific E3 ubiquitin protein ligase 2)
- PODXL (podocalyxin like)
- LPP (LIM domain containing preferred translocation partner in lipoma)
- JMJD1C (jumonji domain containing 1C)
- DIAPH2 (diaphanous related formin 2)
- TXNRD1 (thioredoxin reductase 1)
- KLF12 (KLF transcription factor 12)
- RSRC1 (arginine and serine rich coiled-coil 1)
- CCL5 (C-C motif chemokine ligand 5)
- S100A10 (S100 calcium binding protein A10)
- N4BP2L2 (NEDD4 binding protein 2 like 2)
- OXR1 (oxidation resistance 1)
- CTSD (cathepsin D)
- ZNF804A (zinc finger protein 804A)
- SCD (stearoyl-CoA desaturase)
- ZFAND3 (zinc finger AN1-type containing 3)
- PICALM (phosphatidylinositol binding clathrin assembly protein)
- SEMA5A (semaphorin 5A)
- SLC25A24 (solute carrier family 25 member 24)
- RIGI (RNA sensor RIG-I)
- MDK (midkine)
- RPL34 (ribosomal protein L34)
- RHEB (Ras homolog, mTORC1 binding)
- SNX4 (sorting nexin 4)
- LASP1 (LIM and SH3 protein 1)
- GMDS (GDP-mannose 4,6-dehydratase)
- MED13 (mediator complex subunit 13)
- TENM3 (teneurin transmembrane protein 3)
- ACTG1 (actin gamma 1)
- RPS19 (ribosomal protein S19)
- ANKRD11 (ankyrin repeat domain 11)
- RPL23 (ribosomal protein L23)
- VGLL3 (vestigial like family member 3)

Decreased expression (100):
- HSP90B1 (heat shock protein 90 beta family member 1)
- PLOD2 (procollagen-lysine,2-oxoglutarate 5-dioxygenase 2)
- NDRG1 (N-myc downstream regulated 1)
- CANX (calnexin)
- ETS1 (ETS proto-oncogene 1, transcription factor)
- AKAP12 (A-kinase anchoring protein 12)
- GOLGB1 (golgin B1)
- PDIA3 (protein disulfide isomerase family A member 3)
- RAI14 (retinoic acid induced 14)
- SET (SET nuclear proto-oncogene)
- CD44 (CD44 molecule (IN blood group))
- ADM (adrenomedullin)
- TOP2A (DNA topoisomerase II alpha)
- TPM3 (tropomyosin 3)
- CENPF (centromere protein F)
- SQSTM1 (sequestosome 1)
- TLN1 (talin 1)
- ZNF841 (zinc finger protein 841)
- MYH9 (myosin heavy chain 9)
- RND3 (Rho family GTPase 3)
- PRRC2C (proline rich coiled-coil 2C)
- P4HB (prolyl 4-hydroxylase subunit beta)
- TMSB4X (thymosin beta 4 X-linked)
- SRP54 (signal recognition particle 54)
- NPM1 (nucleophosmin 1)
- MSN (moesin)
- PALM2AKAP2 (PALM2 and AKAP2 fusion)
- H1-4 (H1.4 linker histone, cluster member)
- RPS2 (ribosomal protein S2)
- PABPC1 (poly(A) binding protein cytoplasmic 1)
- MKI67 (marker of proliferation Ki-67)
- GOLT1B (golgi transport 1B)
- IL6ST (interleukin 6 cytokine family signal transducer)
- KTN1 (kinectin 1)
- PIK3C2A (phosphatidylinositol-4-phosphate 3-kinase catalytic subunit type 2 alpha)
- PAPOLA (poly(A) polymerase alpha)
- BZW1 (basic leucine zipper and W2 domains 1)
- ATAD2 (ATPase family AAA domain containing 2)
- BRD2 (bromodomain containing 2)
- PNN (pinin, desmosome associated protein)
- HSP90AB1 (heat shock protein 90 alpha family class B member 1)
- CLTC (clathrin heavy chain)
- NKTR (natural killer cell triggering receptor)
- APLP2 (amyloid beta precursor like protein 2)
- EIF4G2 (eukaryotic translation initiation factor 4 gamma 2)
- HNRNPR (heterogeneous nuclear ribonucleoprotein R)
- CNBP (CCHC-type zinc finger nucleic acid binding protein)
- ITGB1 (integrin subunit beta 1)
- BNIP3L (BCL2 interacting protein 3 like)
- UBE2V1 (ubiquitin conjugating enzyme E2 V1)
- EIF4G1 (eukaryotic translation initiation factor 4 gamma 1)
- GALNT2 (polypeptide N-acetylgalactosaminyltransferase 2)
- BASP1 (brain abundant membrane attached signal protein 1)
- IRS2 (insulin receptor substrate 2)
- TMF1 (TATA element modulatory factor 1)
- ABL2 (ABL proto-oncogene 2, non-receptor tyrosine kinase)
- RIOK3 (RIO kinase 3)
- BAZ2A (bromodomain adjacent to zinc finger domain 2A)
- TAF1D (TATA-box binding protein associated factor, RNA polymerase I subunit D)
- HEG1 (heart development protein with EGF like domains 1)
- ZC3H11A (zinc finger CCCH-type containing 11A)
- TMEM39A (transmembrane protein 39A)
- FSTL1 (follistatin like 1)
- KIF5B (kinesin family member 5B)
- MCL1 (MCL1 apoptosis regulator, BCL2 family member)
- TARS1 (threonyl-tRNA synthetase 1)
- UBC (ubiquitin C)
- CEP350 (centrosomal protein 350)
- NAP1L1 (nucleosome assembly protein 1 like 1)
- GDI2 (GDP dissociation inhibitor 2)
- NIPBL (NIPBL cohesin loading factor)
- TPR (translocated promoter region, nuclear basket protein)
- UGCG (UDP-glucose ceramide glucosyltransferase)
- NASP (nuclear autoantigenic sperm protein)
- SPTAN1 (spectrin alpha, non-erythrocytic 1)
- DHX36 (DEAH-box helicase 36)
- PSIP1 (PC4 and SRSF1 interacting protein 1)
- TSC22D2 (TSC22 domain family member 2)
- KPNA4 (karyopherin subunit alpha 4)
- GOLGA4 (golgin A4)
- PTBP3 (polypyrimidine tract binding protein 3)
- EPB41L2 (erythrocyte membrane protein band 4.1 like 2)
- AHNAK (AHNAK nucleoprotein)
- SUB1 (SUB1 regulator of transcription)
- UBXN4 (UBX domain protein 4)
- NFKBIZ (NFKB inhibitor zeta)
- MEF2A (myocyte enhancer factor 2A)
- ARFGEF2 (ARF guanine nucleotide exchange factor 2)
- HM13 (histocompatibility minor 13)
- SRRM2 (serine/arginine repetitive matrix 2)
- RTN4 (reticulon 4)
- DIS3 (DIS3 exosome endoribonuclease and 3'-5' exoribonuclease)
- UPF2 (UPF2 regulator of nonsense mediated mRNA decay)
- DSG2 (desmoglein 2)
- GPATCH2L (G-patch domain containing 2 like)
- RLIM (ring finger protein, LIM domain interacting)
- SUCO (SUN domain containing ossification factor)
- GOLGA3 (golgin A3)
- PLPP3 (phospholipid phosphatase 3)
- VIRMA (vir like m6A methyltransferase associated)

Set: Doxycycline (monohydrate)_J82
Doxycycline (monohydrate) perturbation in J82 cell line (Tahoe Therapeutics)
